# BRD-K74486276_-666_HEPG2_6.0_h_10.0_um

Organism: Homo sapiens
Source: Harmonizome dataset LINCS L1000 CMAP Signatures of Differentially Expressed Genes for Small Molecules
Set type: small molecule perturbation
Association: gene-small molecule associations by differential expression of gene following small molecule perturbation
Measurement: gene expression by L1000 assay

Increased expression (49):
1060P11.3, ABCA1, AREG, ARHGEF2, BLNK, CCL4, CD38, CDH1, CEACAM1, CEP15, CLDN3, CLTC, DST, ETS2, FBN2, G0S2, GLRX, HERPUD1, IDO1, IGLL1, ITGA4, KANK1, KDM5D, KRT81, MAF,
MME, NEFH, NEFL, NTS, OLFM1, OLFM4, OLFML2A, PAK1, PLAU, PLXNC1, QPCT, RARRES1, REG1B, SCD, SFN, SOX9, SYT1, TFAP2A, TFF3, TPD52, TRIM2, VLDLR, WARS1, WIPI1

Decreased expression (19):
BPIFA1 CLEC11A CRIP1 DHRS2 ELANE ERBB4 FST GAL GTPBP8 HSD17B11 MAGEA12 MAGEA3 MAGEA6 MAOB MAP4K4 MSLN PTGDS PWP1 YTHDF1
